# GSE201217_4_v_1_usf2_mouse

Organism: Mus musculus (genes given as human orthologs)
Source: Harmonizome dataset RummaGEO Gene Perturbation Signatures
Set type: gene perturbation
Association: gene-gene perturbation associations by differential expression of genes across RNA-seq samples from NCBI GEO
Measurement: gene expression by RNA-seq

usf2 shrna treated pwk unirradiated control tail primary fibroblast knockdown none vs usf2 shrna treated pwk senescent days tail primary fibroblast knockdown ionizing radiation 15 gy (RummaGEO, )

Increased expression (1165):
A3GALT2, AARS1, ABCA2, ABCA4, ABHD2, ABHD4, ABHD6, ABHD8, ABI1, ABLIM3, ACBD5, ACOD1, ACOT13, ACSBG1, ACTR10, ACTR1B, ADAM15, ADAMTS7, ADAMTSL5, ADAR, ADCY9, ADGRB2, ADH4, ADIPOR2, ADPRM,
ADRA1D, AEN, AFDN, AFF4, AFTPH, AGAP1, AGO2, AGPAT3, AHI1, AHNAK2, AIF1L, AIG1, AK3, AKIRIN1, AKIRIN2, AKT3, AKTIP, ALOX5, AMIGO1, AMIGO2, AMOTL1, ANKMY1, ANKRD12, ANKRD13D, ANKRD33B,
ANKRD34A, ANKRD40, ANO3, ANTXR2, ANXA1, ANXA5, AOX1, AP3M2, AP3S1, APC, APOBR, AQP2, ARFGEF3, ARFIP2, ARHGAP17, ARHGAP27, ARHGAP31, ARHGAP35, ARHGAP39, ARHGAP44, ARHGEF17, ARHGEF5, ARIH1, ARIH2, ARL8A,
ARMCX6, ARSB, ASAH1, ASAH2, ASAP1, ASB6, ASCC3, ASCL3, ASPH, ATE1, ATF5, ATG12, ATG9B, ATMIN, ATP13A2, ATP1A3, ATP1B3, ATP6V0B, ATP6V0E2, ATP6V1A, ATP6V1D, ATP6V1H, ATXN2, ATXN7L1, AVPI1,
B2M, B4GALNT1, B4GALT4, B4GAT1, BAG1, BCHE, BCL2L1, BCL2L2, BCL7B, BCR, BDNF, BEX2, BFSP1, BHLHE41, BICD1, BICD2, BLCAP, BMP6, BMP8A, BOD1, BRD2, BROX, BSPRY, BTBD1, BTBD19,
C11orf97, C19orf33, C1GALT1C1, C2orf81, C3AR1, CA11, CAB39, CAB39L, CACNB3, CALR3, CAMSAP1, CAMSAP2, CAPG, CARD14, CARHSP1, CASK, CASP8, CASQ2, CAST, CBARP, CBFA2T3, CCDC122, CCDC141, CCDC181, CCDC51,
CCDC68, CCDC9B, CCL2, CCND1, CCNG1, CCNQ, CCPG1, CCR1, CCR3, CD274, CD2AP, CD68, CD81, CDC42BPB, CDC42BPG, CDH13, CDKAL1, CDKN1A, CDKN1C, CDKN2B, CEP170B, CEP19, CEP295NL, CEPT1, CERS2,
CERS6, CERT1, CFAP36, CFAP92, CFLAR, CGNL1, CGRRF1, CHGA, CHIC1, CHMP3, CHMP4C, CHMP5, CHRNB3, CHST7, CIB2, CLBA1, CLCN2, CLDN3, CLIC4, CLN5, CLPB, CLTB, CMTM6, CNGA4, CNIH4,
CNKSR1, CNNM1, CNST, COBLL1, COG7, COL8A1, COLEC10, COMTD1, COQ10B, COXFA4L3, CPEB1, CPEB3, CPEB4, CPED1, CPLX2, CPNE2, CPPED1, CPT1A, CPT1C, CRABP2, CRACDL, CRBN, CRCT1, CREBL2, CREG1,
CREM, CRIP2, CRLS1, CRTC2, CRY2, CRYAB, CST6, CTNNA1, CTSB, CTSD, CTSE, CTSK, CYB561, CYB5D1, CYP26A1, CYP27A1, CYP46A1, CYP4V2, CYREN, CYSTM1, DAGLA, DCAF1, DCAF5, DCUN1D2, DCUN1D3,
DCUN1D4, DCXR, DDHD1, DDIT3, DDIT4L, DEDD2, DEF6, DENND1B, DENND4C, DGKE, DGLUCY, DHX29, DIP2C, DIS3L, DLGAP4, DMPK, DNAH10, DNAJA4, DNAJB4, DNAJC13, DNAJC5, DNAJC6, DNAL1, DOCK9, DPP7,
DPY19L1, DPYD, DSC3, DSPP, DTNB, DTX3L, DTX4, DUSP1, DUSP14, DUSP22, DUSP3, DUSP6, DVL1, DYNC1LI1, DYNC2I1, DYNLT3, DYRK3, E2F6, EEA1, EEIG1, EFCAB3, EFCAB8, EGLN1, EIF2AK2, EIF2B2,
ELAC1, ELAVL2, ELK3, ELOA, EMC7, EME2, EML1, ENDOD1, ENKUR, ENPP4, ENPP5, ENTREP2, ENTREP3, EOMES, EPG5, EPGN, EPHX1, EPS8, EPSTI1, EREG, ERGIC1, ERLEC1, ERN1, ERO1A, ESAM,
ESD, ETNK1, EVPL, EXOC2, EXOC8, F2R, FAF2, FAM131A, FAM13B, FAM174C, FAM180A, FAM20B, FAM216A, FAM53A, FAM8A1, FAT2, FBXL4, FBXO25, FBXO28, FBXO33, FBXO38, FBXW11, FCHO2, FCHSD2, FERMT2,
FEZ2, FGF2, FGFBP1, FICD, FIP1L1, FLII, FLNB, FMN1, FMNL2, FOXA1, FOXJ3, FOXL2, FSTL3, FUCA1, FUT4, FXYD1, FZD10, GAA, GAB2, GABARAPL1, GABRB2, GAD1, GAK, GALNT1, GAS2L1,
GAS7, GASK1B, GBA1, GDE1, GDF11, GFOD1, GGACT, GGCT, GGPS1, GHDC, GHRL, GINM1, GJA1, GJC2, GKAP1, GLRX3, GLT8D2, GMPR, GNAZ, GNPDA2, GNS, GOLGA4, GOLGB1, GOT1, GPC4,
GPD2, GPR108, GPR50, GPR68, GPRC5A, GRIK2, GRIK5, GRINA, GRM4, GRTP1, GSS, GSTO1, GYPC, H1-2, H1-4, H3C13, HAGH, HAP1, HAPLN1, HAVCR2, HBEGF, HDHD2, HEXB, HGS, HIBADH,
HIPK1, HIPK2, HIVEP2, HLTF, HMCN2, HMGA1, HMGA2, HMOX1, HOXB4, HS3ST5, HSBP1, HSD11B1, HSD17B1, HSD3B7, HSDL1, HSF4, HSPA12A, HSPA13, HSPA1A, HSPA4, HSPA4L, HSPA9, HSPB7, HSPB8, HTATIP2,
HYAL1, IDS, IFI27L2, IFI30, IFI35, IFIH1, IFIT2, IFRD1, IGF2R, IGFBP6, IGSF11, IL15, IL2RB, IL33R, IL6R, INAVA, INF2, INHBA, INKA2, INPP5A, INTU, IP6K3, IPO9, IQCN, IQSEC2,
ISCU, ITFG1, ITGA6, ITGB5, ITM2C, ITPK1, ITPKC, ITPRID2, ITSN2, JADE1, JAG2, JAM2, JMJD1C, JPH4, KANK1, KANK2, KANSL1, KANSL2, KATNAL1, KATNBL1, KCMF1, KCNH1, KCNJ15, KCNJ2, KCNJ4,
KCNMA1, KCNN4, KCTD10, KIAA0232, KIAA0513, KIAA1191, KIF1B, KIF1C, KIF26A, KIF3B, KIF3C, KIF5B, KIF9, KIFBP, KITLG, KLC1, KLF5, KLHDC1, KLHL30, KPNA1, KRT20, LACTB2, LAMC2, LAMC3, LAMP1,
LAMTOR3, LAPTM4B, LARP1, LARP1B, LARP6, LATS2, LEPROTL1, LIAS, LIG4, LIMS2, LITAF, LMBRD1, LMBRD2, LMLN, LMTK2, LOC728743, LONP2, LPAR1, LPXN, LRATD2, LRCH1, LRFN1, LRIG1, LRP10, LRP11,
LRP12, LRRC28, LRRC57, LRRK2, LSG1, LTBP1, LURAP1, MAEA, MAFK, MAK16, MANBA, MANSC1, MAP1A, MAP2K6, MAP2K7, MAP3K10, MAP3K4, MAP3K7, MAP4K5, MAP6, MAP7D2, MAPK1, MAPK13, MAPK6, MAPK9,
MAPRE3, MAPT, MARCHF2, MARCHF9, MAVS, MBNL1, MCTP1, MDM2, MEDAG, MEF2A, MEF2D, METTL26, MFAP3L, MFSD6, MFSD8, MGAT3, MGAT5, MINDY3, MKNK1, MLKL, MLLT11, MMD, MMP24, MON1A, MORN3,
MORN4, MPP1, MPRIP, MRAS, MRC2, MRPL45, MSANTD4, MSR1, MTDH, MTF1, MTFR1, MTHFSD, MTLN, MTMR1, MTMR10, MTSS1, MTUS1, MTX1, MYL12B, MYL6B, MYO1D, MYO5A, MYO5B, MYO5C, MYO7B,
N4BP1, NAA25, NAA80, NACC2, NALF1, NALF2, NARS1, NBEAL1, NCEH1, NCK1, NCKAP1, NDFIP2, NDUFAB1, NEFL, NEFM, NEK7, NEK9, NEMF, NEU2, NEURL1, NF2, NFE2L1, NFE2L2, NGFR, NHLRC1,
NIBAN1, NIBAN2, NINJ1, NIPAL3, NIPSNAP1, NIT1, NKIRAS1, NLRC3, NMT1, NPC1, NPC2, NPEPPS, NPPB, NPR2, NPRL2, NPRL3, NPSR1, NPTN, NQO2, NR3C2, NT5DC3, NTN4, NUDT12, NUDT18, NUP62CL,
NUPR1, NXPH3, OCIAD2, OR5A1, ORAI1, ORC4, ORMDL2, ORMDL3, OSBPL2, OSBPL9, OSTF1, OSTM1, OTUB1, OTUD1, OTUD7B, OXSR1, P2RX6, P2RY2, PABPC1L2B, PACC1, PACSIN2, PAF1, PAK2, PALM2AKAP2, PALS1,
PAQR7, PARP14, PARP9, PCDH1, PCDH7, PCDH8, PCED1B, PCMT1, PCMTD1, PDCD6IP, PDE10A, PDE12, PDE7B, PDE8B, PDPN, PDXK, PDZD9, PEAK1, PERP, PEX11A, PEX14, PGAM5, PGF, PGS1, PHF20,
PHF3, PHKB, PHLDB1, PHOSPHO2, PICK1, PID1, PIERCE1, PIGQ, PIK3R1, PIK3R2, PIP5K1C, PKN1, PLA2G7, PLAG1, PLD4, PLEK2, PLEKHA3, PLEKHA6, PLEKHB2, PLEKHO2, PLIN2, PLK5, PLS1, PLS3, PLSCR4,
PMAIP1, PMEPA1, POLK, POMGNT2, POR, POU2F3, POU3F4, POU4F1, PPIP5K1, PPP1R11, PPP1R12C, PPP1R2, PPP1R3F, PPP2R2C, PPP2R5E, PPT1, PPTC7, PRDM8, PREX1, PRKAA2, PRKAR1A, PRKCZ, PRMT2, PROCR, PRR13,
PRRG4, PRRT4, PRRX1, PSAP, PSMD5, PTGS1, PTP4A2, PTPN21, PTPN22, PTPN23, PTPN3, PTPRA, PTPRE, PTTG1IP, PXN, PYGM, QPCT, QPCTL, RAB11FIP5, RAB21, RAB22A, RAB27B, RAB29, RAB31, RAB3IP,
RAB4A, RAB5A, RAB7A, RAB7B, RABEP1, RABGEF1, RAD23B, RAI14, RALA, RAMP3, RAP1GAP, RAPGEF1, RASA1, RASD2, RASGEF1A, RASSF3, RASSF7, RASSF8, RBM47, RBPJ, RBPMS, RBPMS2, RDH14, REC114, REEP3,
RELN, REPIN1, REPS1, RHBDD1, RHBDF2, RHOV, RHPN1, RICTOR, RIDA, RIGI, RILPL1, RIN1, RIN2, RIPK2, RMC1, RND2, RNF123, RNF13, RNF130, RNF166, RNF181, RNF185, RNF24, RO60, ROBO3,
ROCK2, ROM1, RORA, RPH3AL, RPP25, RPS27A, RPTOR, RRAGA, RRAGC, RRM2B, RSAD2, RUBCN, RUFY1, RUFY2, RUSC2, SACK1F, SAMD10, SAMD4B, SARS1, SBDS, SCAMP1, SCAP, SCARB2, SCN1B, SCRN1,
SDC2, SDCBP, SDF4, SDHAF2, SEC14L1, SEC62, SEC63, SELE, SELENOM, SELENOW, SEMA3A, SERINC3, SERPINB7, SERPINE2, SERTAD2, SESN2, SESN3, SETD3, SFMBT1, SFT2D2, SGIP1, SGK1, SGMS1, SGPL1, SGSH,
SGSM2, SH2B1, SH2D4B, SH3BP4, SH3GLB2, SH3RF1, SHARPIN, SIK3, SIM2, SIPA1L3, SLC12A5, SLC18A1, SLC19A2, SLC25A19, SLC25A20, SLC25A21, SLC25A22, SLC25A23, SLC25A37, SLC26A1, SLC2A1, SLC2A9, SLC30A4, SLC33A2, SLC35F6,
SLC38A1, SLC48A1, SLC5A5, SLC66A3, SLC8B1, SLC9D1, SLCO4A1, SLITRK5, SLMAP, SLTM, SLU7, SLURP1, SMAP1, SMG8, SMIM14, SMPD1, SNAP47, SNAPC2, SNPH, SNRNP48, SNRPN, SNX2, SNX29, SNX3, SNX9,
SOD3, SOS1, SPATA4, SPECC1, SPEN, SPHK1, SPP1, SPPL2A, SPRED2, SPRED3, SPRY2, SPTBN1, SQSTM1, SRGAP1, SRP14, SRPK2, SRR, ST13, ST3GAL2, ST7L, STAM, STAMBPL1, STARD10, STC2, STIMATE,
STK10, STK38L, STOM, STRA6, STRADB, STRN3, STX7, STXBP5, SUCNR1, SUMF1, SUOX, SUPT5H, SUSD6, SVIP, SYF2, SYMPK, SYN1, SYNC, SYNDIG1L, SYNGR1, SYTL1, TAB2, TAF3, TAFA1, TAP2,
TAX1BP1, TBC1D2, TBC1D2B, TBX21, TCEA3, TCN2, TDRD7, TDRP, TECTA, TESK1, TEX26, TFCP2L1, TFE3, TFEC, TGFB1, TGFBRAP1, TGM2, THBD, TIMP2, TK2, TLE5, TM4SF1, TMBIM1, TMBIM4, TMCC2,
TMED4, TMEM106C, TMEM108, TMEM127, TMEM132B, TMEM132E, TMEM163, TMEM184B, TMEM221, TMEM245, TMEM271, TMEM276, TMEM33, TMEM45A, TMEM51, TMEM62, TMPRSS9, TMX2, TMX3, TNFAIP2, TNFAIP3, TNFRSF11A, TNFSF18, TNFSF9, TNK2,
TNNC1, TNS2, TNS3, TOGARAM1, TOM1L1, TOM1L2, TP53I11, TPCN1, TPD52, TPP1, TPRG1L, TPRN, TRAF2, TRAF6, TRAK1, TRAPPC8, TRIM11, TRIM24, TRIM25, TRIM44, TRIM56, TRIM7, TRIP4, TSLP, TSPAN5,
TSPYL5, TTC1, TTLL1, TTYH1, TULP4, TUSC2, TWSG1, TXNDC15, TXNIP, UACA, UBA3, UBAP1, UBE2G2, UBE2H, UBE2L3, UBE2O, UBE2R2, UBE2W, UBL3, UBQLN1, UBXN4, UGCG, UNC119, UNC119B, UNC13A,
USP19, USP20, USP24, USP32, VAMP4, VAPB, VAV3, VCF1, VIP, VIPR2, VMA12, VOPP1, VPS18, VPS26A, VPS29, VPS37A, VPS45, VSIR, VTA1, VWA8, WAC, WASL, WBP2, WBP4, WDR7,
WDR91, WFDC1, WHAMM, WIPF1, WNK1, WNT10A, WNT11, WNT7B, WWTR1, XAF1, XIRP1, XKR8, YAF2, YAP1, YPEL5, YWHAG, ZBTB7B, ZC2HC1C, ZC3H13, ZC3HAV1, ZDBF2, ZDHHC18, ZDHHC20, ZEB1, ZFAND2A,
ZFAND3, ZFHX2, ZFP3, ZFR, ZFYVE27, ZMAT3, ZMIZ2, ZNF219, ZNF365, ZNF385A, ZNF467, ZNF598, ZNF652, ZNFX1, ZNHIT2

Study: GSE201217
Link: https://rummageo.com/term-search?q=GSE201217
